Organism: Homo sapiens
Source: Enrichr library LINCS L1000 Chem Pert
Set type: genes differentially expressed after treatment with a drug or compound
Resource: https://clue.io/

Up-regulated or higher (46):
ABCC4, AGR2, ALDH5A1, ASNS, ATP6V0E1, BAX, COL9A3, DDIT4, DDX3Y, DNAJC6, EIF1AY, EIF4EBP1, EPCAM, FAM171A1, FGFR3, FOXO1, HOMER1, IL6ST, ISG20, KAZN, LAPTM4B, LDHB, LIMCH1, LYPD1, MDK,
MET, MMP7, MRPS16, MTHFD2, NEDD9, PCK2, PENK, PHGDH, PLAT, PPM1H, QPRT, RRAGD, S100B, SIRT3, SLC1A4, SLC7A11, SNHG32, STAT3, TAC1, TCEAL4, TGM2

Down-regulated or lower (55):
- LPXN (leupaxin)
- HOXB2 (homeobox B2)
- S100A8 (S100 calcium binding protein A8)
- CLEC2B (C-type lectin domain family 2 member B)
- CD36 (CD36 molecule (CD36 blood group))
- ATP2A3 (ATPase sarcoplasmic/endoplasmic reticulum Ca2+ transporting 3)
- HOXB6 (homeobox B6)
- HLA-DRA (major histocompatibility complex, class II, DR alpha)
- AOX1 (aldehyde oxidase 1)
- CA2 (carbonic anhydrase 2)
- CXCL12 (C-X-C motif chemokine ligand 12)
- TMPRSS3 (transmembrane serine protease 3)
- HLA-DQA1 (major histocompatibility complex, class II, DQ alpha 1)
- FGL2 (fibrinogen like 2)
- IPO13 (importin 13)
- LYZ (lysozyme)
- UAP1 (UDP-N-acetylglucosamine pyrophosphorylase 1)
- IGHM (immunoglobulin heavy constant mu)
- HPGD (15-hydroxyprostaglandin dehydrogenase)
- ADH1B (alcohol dehydrogenase 1B (class I), beta polypeptide)
- ASPN (asporin)
- S100A9 (S100 calcium binding protein A9)
- HLA-DPA1 (major histocompatibility complex, class II, DP alpha 1)
- CD74 (CD74 molecule)
- HLA-DRB1 (major histocompatibility complex, class II, DR beta 1)
- S100A4 (S100 calcium binding protein A4)
- RTN1 (reticulon 1)
- NUSAP1 (nucleolar and spindle associated protein 1)
- SERPINB2 (serpin family B member 2)
- IL1R2 (interleukin 1 receptor type 2)
- RRM2 (ribonucleotide reductase regulatory subunit M2)
- ADM (adrenomedullin)
- HMGB2 (high mobility group box 2)
- TMEM176B (transmembrane protein 176B)
- ARG1 (arginase 1)
- TAGLN2 (transgelin 2)
- CMAHP (cytidine monophospho-N-acetylneuraminic acid hydroxylase, pseudogene)
- TCF4 (transcription factor 4)
- VNN1 (vanin 1)
- TMEM45A (transmembrane protein 45A)
- EFHD2 (EF-hand domain family member D2)
- CYBB (cytochrome b-245 beta chain)
- GSTA1 (glutathione S-transferase alpha 1)
- XIST (X inactive specific transcript)
- PALLD (palladin, cytoskeletal associated protein)
- GLIPR1 (GLI pathogenesis related 1)
- CALML3 (calmodulin like 3)
- ZNF395 (zinc finger protein 395)
- SERPINB5 (serpin family B member 5)
- DPYSL2 (dihydropyrimidinase like 2)
- CA12 (carbonic anhydrase 12)
- ALDH3A2 (aldehyde dehydrogenase 3 family member A2)
- C7 (complement C7)
- CTBP2 (C-terminal binding protein 2)
- HSPB8 (heat shock protein family B (small) member 8)

Gene list: LJP009 HEPG2 24H-SYK-inhibitor-1.11
